Organism: Homo sapiens
Source: Harmonizome dataset LINCS L1000 CMAP CRISPR Knockout Consensus Signatures
Set type: gene perturbation
Association: gene-gene associations by differential expression of gene A following perturbation of gene B
Measurement: gene expression by L1000 assay

Increased expression (250):
PAK1, SELENOP, RPS4Y1, KDM5D, EIF1AY, NELL2, COPS7A, OLFM1, PBX1, FGFR3, CPVL, FGF13, CDH3, CXCL14, L1TD1, TFPI, SPRED2, PTPRN2, TMT1A, NTS, PLK1, GRIA2, GAPDH, BEX1, TSPAN4,
CNR1, TFF1, SPARC, SELENBP1, MDFIC, CTSC, SNCA, SNX10, NANOG, AQP3, ITM2A, HBB, ENPEP, LASP1, NPTX2, DDX3Y, SLC15A2, GSTA1, PTPRZ1, SLC27A2, TMEM176B, AKAP7, PRDX2, CA2, CASP1,
GRB14, IFITM1, GSTT1, CDC20, FCGBP, NR2F2, KCNJ15, PER3, ACE2, SELL, S100B, SYNGR3, EPHB2, GLDC, CST3, RNASE6, COG7, CD302, SUMO3, CPE, MAP7, GTF2H2B, ANXA6, IMPA2, SEPHS1,
MARCKS, TMEM176A, NLGN4X, TAF9B, KCNJ16, CD36, ID4, PIP4K2B, GNA14, KRT18, NPIPB3, AOX1, GNAQ, TFDP1, AMT, IVNS1ABP, MGP, DNMT3B, VSNL1, HS3ST1, TADA2A, FABP7, AUTS2, SLC17A3, CES1,
USP9Y, ABCG2, CXCL12, CD1D, MS4A6A, TRIB2, CFI, LSM5, ABCB1, EML4, NOVA1, ACOX2, PHC1, CEBPA, DHRS11, SLC2A4RG, PRMT2, MYBL2, RBM34, FABP1, GPM6A, RARRES1, HSD11B2, MCF2L, GPR183,
ANOS1, NUCKS1, SET, APLP2, CYP26A1, EDNRB, EIF4B, NHERF1, LEFTY1, LIN28A, SLC22A4, RARRES2, CHRDL1, ATP8B4, GPX3, FCER1A, IGFBP5, ADAM28, FZD5, NEFH, PEG3, SCD5, PRMT1, TRMT5, DMD,
NES, SCAMP1, CCR2, GALNT11, PCSK1, KBTBD11, INSIG1, SUCLG2, AGTR1, CLCA1, PAN2, POU5F1P3, DHFR, SLC6A8, NUDT21, RBMX, GATD3, ITIH2, MUC2, MS4A4A, TANK, DIRAS3, NME4, HMGB2, SNX1,
GLUL, LYZ, KRT20, MTA1, XPO7, B3GALNT1, PGCKA1, KIF20A, ICMT, CADPS2, DLGAP5, TGFBR2, CYP2B6, ANKS1B, ACTB, RASA4, APOA2, IFRD2, DKK3, SORL1, EPAS1, AMD1, MAP3K5, HDAC6, GALNT12,
DIAPH2, FMO2, CD93, ZNF204P, EXOC5, SALL2, STON1, SHMT1, PAFAH1B3, TNFSF13, ITSN1, KYNU, LIG1, TADA3, NPL, FLOT2, MEN1, ENPP2, PRKDC, CHGB, TNC, C7, TRMT2B, CLNS1A, JARID2,
AKAP8, HNMT, ALG8, NQO2, GTF2H5, PCYOX1, APOM, GPR65, ASPM, CPQ, RETREG1, LITAF, ATP8A1, UGP2, MARCKSL1, PTCH1, DKFZP586I1420, NAP1L3, TP53, SLC39A8, MSX1, NKX2-2, SATB2, CLIP1, TBL1XR1

Decreased expression (250):
CHAC1, ATF3, LCN2, CXCL8, GEM, KRT14, STC2, SOX9, XIC, JUNB, GPRC5A, CLGN, WDR7, HSPA1A, H1-2, NNMT, ASNS, PRSS3, GULP1, MMP7, MICAL2, DNAJA3, HMOX1, GADD45A, JAG1,
DEPP1, G0S2, SPINK1, SIK1, NXN, GLRX2, CST6, CIAO3, EMP1, AMDHD2, CTSK, CHI3L1, DSP, TRIB3, CXCL2, ICAM2, INHBA, H2BC12, EGR3, GJA1, IER5, ELOVL5, KLK10, TFRC, DDIT3,
SIGLEC15, H1-0, DKK1, MYC, SH3TC1, CFB, CD9, BIK, LARP6, IL1R1, HTRA1, ABCC1, PLAAT3, KLK11, TM4SF1, PRPF4, GDF15, BIRC3, KRT17, CCL20, AMIGO2, TUFT1, JMJD6, ZEB1, PEG10,
KLF2, SLPI, SHB, LIMS1, CEBPB, TSPO, SLC38A1, ARMCX3, COL6A2, SOCS2, CD55, KLK5, FTH1, TOB1, MYBPC1, SFRP4, MOSPD1, RRAGD, ARPP19, COL6A3, INPP4B, PPP1R15A, PLEKHM1, SUPV3L1, PTK2B,
FOXD1, AKR7A2, SMC1A, LTF, NARS1, PLEKHF1, TMEM165, ZNF423, NUPR1, ECM1, TBC1D8, PPP1R3C, ALOX5, CYB5A, PDLIM4, DGKZ, IPO13, PFN2, TUBA4A, RGS4, FGFR1, RELB, PDGFRL, NEAT1, CLCN7,
ASPN, ZCCHC2, TCEAL9, TRIB1, SARS1, VTCN1, KLHL24, SGCE, MMP11, CTH, LAMB3, H2BC5, PITX3, MLPH, RAB5IF, DOCK9, NAT1, CD79B, REXO2, EXT1, CYB5R1, CXCL13, ISG20, BTG3, RRAGA,
EVI2A, S100A8, AKAP8L, MAPKBP1, RABGGTB, TES, LIF, SEPHS2, SC5D, CDKN1A, NBL1, KDM6A, COMP, IFRD1, CTNND1, TM4SF4, LRRC32, COL16A1, PELI1, ABHD3, SMURF2, DEPTOR, NPC1, POU2AF1, H2AC6,
MARCHF6, DUSP2, GBA1LP, VPS4B, COL9A2, LRRC15, KLK7, AVPI1, SLC7A1, AK1, SRGN, SERPINB5, CRCT1, MTUS1, CHST15, GOT1, KLK6, LUM, MMP1, NCDN, CTNS, PAEP, GCNT3, ZNF395, SMAD7,
HOXD1, TNFSF9, YRDC, EFNB2, DNAJB2, GARS1, KRT23, MAFF, TMC5, SORT1, KRT16, TIPARP, FABP4, MME, GLA, GOLM1, GHITM, BCL2A1, GOLT1B, ENC1, RFTN1, GREM1, ADIRF, RGS20, ENAH,
IFI6, SIM2, GABRP, GTF2B, PARP12, SNAI2, KIAA0930, IL13RA2, FN1, CALCOCO2, DDX3X, TXNL1, JUP, GUCY1A1, INHBB, LOXL1, ASS1, RIPK4, PTP4A1, PLXND1, HDAC9, TNFRSF10B, CALML5, CLDN4, SST

Gene set: RAB29
RAB29, member RAS oncogene family.  (NCBI Entrez Gene Database, 8934)
Link: https://ncbi.nlm.nih.gov/gene/8934
